LJP005 MDAMB231 3H-WZ-3105-0.37
Homo sapiens, Enrichr library LINCS L1000 Chem Pert

Set type: genes differentially expressed after treatment with a drug or compound
Resource: https://clue.io/

Up-regulated or higher (52):
- A2M (alpha-2-macroglobulin)
- ABAT (4-aminobutyrate aminotransferase)
- ABCC3 (ATP binding cassette subfamily C member 3)
- ALDH5A1 (aldehyde dehydrogenase 5 family member A1)
- APOE (apolipoprotein E)
- BBLN (bublin coiled coil protein)
- BLNK (B cell linker)
- C1orf115 (chromosome 1 open reading frame 115)
- C2CD5 (C2 calcium dependent domain containing 5)
- CD59 (CD59 molecule (CD59 blood group))
- CDC50B (cell division cycle 50 P4-ATPase accessory subunit B)
- CHI3L1 (chitinase 3 like 1)
- CHMP4A (charged multivesicular body protein 4A)
- DNAJC12 (DnaJ heat shock protein family (Hsp40) member C12)
- EIF5A (eukaryotic translation initiation factor 5A)
- G0S2 (G0/G1 switch 2)
- GLG1 (golgi glycoprotein 1)
- GPX3 (glutathione peroxidase 3)
- HLA-DMB (major histocompatibility complex, class II, DM beta)
- HLA-DQA1 (major histocompatibility complex, class II, DQ alpha 1)
- IFI6 (interferon alpha inducible protein 6)
- IFITM1 (interferon induced transmembrane protein 1)
- IFITM3 (interferon induced transmembrane protein 3)
- IGFBP5 (insulin like growth factor binding protein 5)
- LANCL1 (LanC like glutathione S-transferase 1)
- LGMN (legumain)
- LIMA1 (LIM domain and actin binding 1)
- LPL (lipoprotein lipase)
- NPR3 (natriuretic peptide receptor 3)
- NUPR1 (nuclear protein 1, transcriptional regulator)
- OLFM1 (olfactomedin 1)
- OSBPL9 (oxysterol binding protein like 9)
- P4HA1 (prolyl 4-hydroxylase subunit alpha 1)
- PADI2 (peptidyl arginine deiminase 2)
- PAPSS2 (3'-phosphoadenosine 5'-phosphosulfate synthase 2)
- PGGHG (protein-glucosylgalactosylhydroxylysine glucosidase)
- PROM1 (prominin 1)
- PTN (pleiotrophin)
- REEP1 (receptor accessory protein 1)
- SDC2 (syndecan 2)
- SELENOP (selenoprotein P)
- SFTPB (surfactant protein B)
- ST6GAL1 (ST6 beta-galactoside alpha-2,6-sialyltransferase 1)
- SULT1A1 (sulfotransferase family 1A member 1)
- THAP11 (THAP domain containing 11)
- THY1 (Thy-1 cell surface antigen)
- TMT1A (thiol methyltransferase 1A)
- TSPAN13 (tetraspanin 13)
- TSPAN7 (tetraspanin 7)
- TUSC3 (tumor suppressor candidate 3)
- TWF1 (twinfilin actin binding protein 1)
- VTCN1 (V-set domain containing T cell activation inhibitor 1)

Down-regulated or lower (90):
- ADM (adrenomedullin)
- ADNP (activity dependent neuroprotector homeobox)
- ADO (2-aminoethanethiol dioxygenase)
- ADRB2 (adrenoceptor beta 2)
- ARL4C (ARF like GTPase 4C)
- AURKA (aurora kinase A)
- BASP1 (brain abundant membrane attached signal protein 1)
- BMP2 (bone morphogenetic protein 2)
- BMP4 (bone morphogenetic protein 4)
- BTG1 (BTG anti-proliferation factor 1)
- CCNF (cyclin F)
- CD24 (CD24 molecule)
- CDC25A (cell division cycle 25A)
- CDC42EP3 (CDC42 effector protein 3)
- CDCA4 (cell division cycle associated 4)
- CDKN1A (cyclin dependent kinase inhibitor 1A)
- CHD7 (chromodomain helicase DNA binding protein 7)
- CITED2 (Cbp/p300 interacting transactivator with ED-rich tail 2)
- COA1 (cytochrome c oxidase assembly factor 1)
- CXCL1 (C-X-C motif chemokine ligand 1)
- CXCL14 (C-X-C motif chemokine ligand 14)
- CXCR4 (C-X-C motif chemokine receptor 4)
- CYP1B1 (cytochrome P450 family 1 subfamily B member 1)
- DDIT4 (DNA damage inducible transcript 4)
- DKK1 (dickkopf Wnt signaling pathway inhibitor 1)
- DNAJB1 (DnaJ heat shock protein family (Hsp40) member B1)
- DNMBP (dynamin binding protein)
- DUSP4 (dual specificity phosphatase 4)
- DUSP5 (dual specificity phosphatase 5)
- DUSP6 (dual specificity phosphatase 6)
- EPHA2 (EPH receptor A2)
- ETS2 (ETS proto-oncogene 2, transcription factor)
- F2RL1 (F2R like trypsin receptor 1)
- F3 (coagulation factor III, tissue factor)
- FBXL12 (F-box and leucine rich repeat protein 12)
- FOSL1 (FOS like 1, AP-1 transcription factor subunit)
- FOXO1 (forkhead box O1)
- FOXO3 (forkhead box O3)
- FZD7 (frizzled class receptor 7)
- GNAI1 (G protein subunit alpha i1)
- GPATCH8 (G-patch domain containing 8)
- HMGA2 (high mobility group AT-hook 2)
- IER5 (immediate early response 5)
- IKZF1 (IKAROS family zinc finger 1)
- INAVA (innate immunity activator)
- IRS2 (insulin receptor substrate 2)
- ISG20L2 (interferon stimulated exonuclease gene 20 like 2)
- JADE2 (jade family PHD finger 2)
- JUN (Jun proto-oncogene, AP-1 transcription factor subunit)
- KRT19 (keratin 19)
- LDLR (low density lipoprotein receptor)
- MAFF (MAF bZIP transcription factor F)
- MAPK6 (mitogen-activated protein kinase 6)
- MYC (MYC proto-oncogene, bHLH transcription factor)
- NAV3 (neuron navigator 3)
- NFKBIA (NFKB inhibitor alpha)
- NOTCH2NLA (notch 2 N-terminal like A)
- NRG1 (neuregulin 1)
- NUP62 (nucleoporin 62)
- NXN (nucleoredoxin)
- NXT1 (nuclear transport factor 2 like export factor 1)
- PDE4D (phosphodiesterase 4D)
- PHLDA1 (pleckstrin homology like domain family A member 1)
- PLAC8 (placenta associated 8)
- PLK2 (polo like kinase 2)
- RYBP (RING1 and YY1 binding protein)
- SACS (sacsin molecular chaperone)
- SATB1 (SATB homeobox 1)
- SERTAD2 (SERTA domain containing 2)
- SLC20A1 (solute carrier family 20 member 1)
- SMAD3 (SMAD family member 3)
- SNAI2 (snail family transcriptional repressor 2)
- SNAP25 (synaptosome associated protein 25)
- SPRY2 (sprouty RTK signaling antagonist 2)
- STX3 (syntaxin 3)
- SUV39H1 (SUV39H1 histone lysine methyltransferase)
- TAF1D (TATA-box binding protein associated factor, RNA polymerase I subunit D)
- TBP (TATA-box binding protein)
- TENT5A (terminal nucleotidyltransferase 5A)
- TIPARP (TCDD inducible poly(ADP-ribose) polymerase)
- TLR4 (toll like receptor 4)
- TSC22D2 (TSC22 domain family member 2)
- TSPAN8 (tetraspanin 8)
- TUBA4A (tubulin alpha 4a)
- WDR43 (WD repeat domain 43)
- WEE1 (WEE1 G2 checkpoint kinase)
- XIST (X inactive specific transcript)
- YTHDF1 (YTH N6-methyladenosine RNA binding protein F1)
- ZBTB18 (zinc finger and BTB domain containing 18)
- ZFP36L2 (ZFP36 like 2 zinc finger CCCH-type)
